Organism: Homo sapiens
Source: BioGRID ORCS
Library: Avana (CRISPRn, knockout, Cas9)
Format: Pool, negative selection
Genes scored: 17670
Analysis: CERES
Hit criterion: Score.2 (FDR) < 0.05
Study: Meyers RM (2017), PMID 29083409

Hits (2187):
TBC1D3C, SNRPD1, EIF2S1, RPL23, PSMB3, EEF2, CHAF1B, CCT3, SARS1, SS18L2, UTP4, SNRNP200, PSMA6, RAN, PRPF19, VPS25, RPS11, RPL37, PSMD14, ESPL1, RPS20, FARSB, GINS2, POLR2L, DYNLRB1,
NIP7, CDCA8, WEE1, COPB1, PSMA3, AIRIM, DBR1, DNAJC17, PHF5A, TXNL4A, KIF11, RNGTT, SMU1, BUB3, RPL12, CDC123, SRSF2, NEDD1, DONSON, POLR2A, RPS29, DDX49, SPC24, RRM2, CDC45,
ETF1, KARS1, ANKLE2, PAFAH1B1, PSMD7, POLR3H, POLR1C, PSMB5, POLR2J, LUC7L3, YRDC, YARS1, PSMA1, KPNB1, TOP2A, PSMA2, CDK1, RUVBL1, CLNS1A, LSM2, PDCD2, ZMAT2, WDR43, MMS22L, CDC27,
TBC1D3H, HNRNPK, RUVBL2, TRMT112, RPL27, SF3B4, POLR2I, SNRPF, YARS2, UTP15, RPL9, MAK16, TARS1, ATP6V1B2, CHEK1, INTS11, AARS1, DPAGT1, LRR1, SBDS, NUDT21, MED30, WDR82, RPS9, RRM1,
PLK1, HAUS5, RACK1, RFC3, CDK7, ORC6, PRPF8, BUD31, SNRPB, ATP6V1A, SF3A2, LYRM4, TIMELESS, PDRG1, POP5, RPS13, DDX56, SF3B5, TIMM10, POLR3K, DHX37, PSMB4, MARS2, RPS6, FAU,
PSMB6, MTBP, MYC, RFC2, BRF2, CCT4, CIAO3, CRCP, RPL18, SOD1, LTO1, RPS3, EIF3E, GUK1, RPL7, SSU72, ANAPC11, PSMD4, EIF3CL, TRNT1, VCP, CHMP6, RNPC3, SF1, NARS1,
PRELID1, PCNA, UBL5, GEMIN5, SNAPC1, RPL19, POLE, SF3A1, NEDD8, NCBP2, EARS2, POLR2B, DCLRE1B, SUPT6H, SAE1, NOL10, LONP1, PMPCB, ALG2, POLR3A, PELP1, NDUFS5, RPL14, ALG11, DUT,
POLE2, SFPQ, RPA1, SLC39A7, ARL2, ATP6V1F, TUBB, PMPCA, RPS16, INTS3, RPL24, PUF60, WDR18, RCC1, DDB1, YJU2, XPO1, SNRPD2, GTF2A2, USP36, XRCC6, GPN2, MRPL33, MED8, CENPN,
ATP6V0C, PRMT1, SNRPA1, ELOB, KIF18A, CDC16, POLD3, CDC23, DTYMK, POLR1A, HAUS1, ATP1A1, CNOT3, MASTL, COPG1, PSMG4, RAE1, UBTF, NCAPG, CENPK, RPP21, CPSF1, TBCB, NDC80, XAB2,
MARS1, TAF6, PRC1, CDT1, SRP54, MRPL21, MRPS23, RSL24D1, SF3B3, AURKB, DYNC1I2, PSMA5, RPS15A, DDX10, DHDDS, RPAP1, ATP5ME, RPL10A, CPSF4, POLR2C, CHMP2A, GINS1, RAD9A, GPN1, SAP30BP,
ECT2, NOP9, RPL11, RPAIN, SDE2, THOC7, RACGAP1, POLR2E, ZPR1, RAD21, THAP1, HSPA9, RPL4, MDN1, CENPW, URB1, NUP93, CDC7, TSR1, ATP6V1G1, SRP14, DHX8, MVK, DDX47, TARS2,
CYC1, SYS1, MED11, TXN, COPB2, PSMC3, GRWD1, PCF11, UTP20, SNAPC5, CFAP298, EXOSC8, PPWD1, SRBD1, NELFB, ATP6V0B, EIF2B3, DDX41, FOXD4, TOMM22, TRAPPC3, GTF2B, MAD2L2, COPA, BUD23,
NSF, NOP58, CSNK2B, POLR2D, TCP1, DTL, TAMM41, SRSF7, EIF4A1, RBM22, DDX54, PSMA7, ANAPC4, RPL8, RPLP0, MRPL57, RPS27A, PMF1, PSMD3, RBM25, NVL, MIS18BP1, GGPS1, MCM4, CDC5L,
DHX33, TINF2, RABGGTB, GSPT1, EBNA1BP2, CHERP, SNRNP25, EIF1AD, RBM8A, PSMD6, DDX55, NAA50, NUS1, TRIAP1, EIF3G, MRPL15, QARS1, NFS1, SBNO1, SNAPC3, EIF5, PRPF31, RPL7A, CYCS, PCBP1,
SPC25, ACTL6A, RPS24, HYOU1, LETM1, ELP5, TTC27, ELP1, MTREX, WDR75, FBL, SMG1, RPS28, SENP6, BRIX1, PCBP2, NCAPD3, MTOR, MIS18A, MTPAP, METTL16, COPS6, POLR3B, RPS25, GTF3A,
MRPL39, RPL3, USP5, DAD1, ZNHIT2, HEATR1, KRR1, TRAPPC1, PSMC5, SEC13, COA7, WBP11, RPS19, DYNC1H1, ISY1, LSM7, NDUFA11, SCFD1, LRPPRC, MCM7, PKMYT1, SUPT5H, ECD, SMC2, ALDOA,
ERH, RRP12, VHL, CDK9, INTS9, PRIM1, SNRPG, ELP3, LSM8, CRKL, KANSL3, TRAIP, NCBP1, SPOUT1, BIRC5, RPL35, CCNA2, BUB1B, ZBTB11, CWC22, PSMD13, PAK1IP1, PELO, RPS8, FNTB,
PRPF6, CTU2, NOP56, PFDN2, RPL32, SAP18, NOC3L, CLP1, UQCRC2, SNAPC2, TRRAP, PIK3C3, NDUFB10, MCM2, OSGEP, SF3B2, NOP2, PSMA4, NOP10, TAF1C, AURKA, U2AF2, RRS1, PPP4C, PRPF38A,
UBA2, TEX10, HSPA5, VARS1, TICRR, RSL1D1, CDC6, PNPT1, XRN2, RPS14, NACA, WARS1, CUL1, RPL27A, MRPS21, POLR1F, CDC20, MCM5, GARS1, U2AF1, MRPS11, TUBGCP5, EIF3A, CCT2, NUP133,
RIOK1, EIF3B, NIFK, ATP5F1B, AFG2B, PPP2R1A, SLU7, POLR1B, IMP4, URM1, SNU13, TAF7, NDUFB3, TPX2, ELP6, RBM19, EPRS1, NDUFA8, MRPL38, MRPL10, EXOSC4, CIAPIN1, SDHD, ARCN1, PRORP,
NMD3, TUBGCP2, RPL5, MICOS10, SRSF3, GTF2E1, ATP2A2, EIF2B2, NOB1, ZNF830, PPP2CA, NOL9, TONSL, CRNKL1, IK, CPSF2, TMED7, WDHD1, IARS1, BORA, EXOSC6, RMP64, ESF1, NOC4L, RBM39,
CENATAC, FARS2, RPA3, RABGGTA, HNRNPH1, SNRPC, CEBPZ, PWP2, INTS5, DCTN5, RPN2, SNRPE, TUT1, ROMO1, ACTR2, RPL26, RPS17, SART3, BMS1, NOP16, RARS2, HINFP, COPS5, TOP3A, CARS1,
SUPV3L1, PAM16, SF3A3, SNW1, PRMT5, RTTN, SEC61G, SRSF11, POLD1, TRIT1, HSPE1, WDR55, SMC4, NAT10, RPP40, RPL23A, MNAT1, H3C15, RPL37A, PLK4, UQCRFS1, NPLOC4, KIF23, CHAF1A, WDR12,
SEC61A1, VPS41, MTG2, OR4F4, TUBG1, NUP43, CKAP5, SNRNP35, PSMC2, NCAPG2, NUP85, NUDC, CMPK1, NDUFA6, ANAPC2, TANGO6, DNAJC9, IPO7, WDR5, HARS1, POLR1E, SOD2, MRPS24, CSTF1, GRPEL1,
EIF3M, COX17, IARS2, RPA2, UFD1, AFG3L2, HDAC3, WDR74, SNRNP70, GNL2, RPLP2, EEF1A1, CDIPT, RBBP6, AFG2A, CDC42, ELL, DHPS, DCTN6, EIF3D, HARS2, UBE2N, NDUFB6, ATP5F1D, ANKRD20A2P,
SKA3, RPS12, KRABD5, DDX42, THOC1, POLR3E, NUP205, COX6C, NDUFS8, HIRA, JAZF1, MRPL16, PDCD11, RPS23, TMEM258, SLC25A3, NLE1, CSE1L, MRPL18, PRPF3, MRPL45, CINP, HNRNPU, RPL31, MRPL12,
RPL18A, FCF1, WNK1, MRPS6, POLR1H, EIF3I, EXOSC10, IPO13, UBE2D3, COX7C, UTP3, LSG1, CHCHD4, PPP1R10, CIAO1, HYPK, FERMT2, SDHB, NDUFB8, TOPBP1, COPZ1, CIAO2B, EIF4A3, ST20-MTHFS, HMGCS1,
CMTR1, EIF6, CTCF, PTCD3, NDUFB9, HUS1, RTCB, PHF12, ILF2, INTS1, GMPPB, GLRX5, VPS18, TUBGCP4, CDC37, UQCRH, MMS19, TRAPPC4, NRDE2, COQ7, PTK2, POLR2K, RBBP5, MDM2, EXOSC2,
RFT1, INTS7, SSRP1, DDX27, TAF8, SASS6, MED6, CEP192, NOP14, SRSF1, NUF2, DENR, SLC25A26, IMP3, VPS33A, NAA20, MRPS18B, IPO9, MRPS12, GINS3, NDUFB4, EP400, RFC5, ISCU, SUPT16H,
DPH3, MRPS34, PSMD1, RPL36, SYMPK, DHX15, COG3, POLA2, MRPL55, NDUFAF3, EIF3H, HAUS6, CACTIN, UBR4, AK6, WDR3, SNRPD3, MRM2, PPP1R8, PHB2, PCID2, H2BC11, DDX51, CCND1, MRPL49,
NDUFB7, GPN3, AARS2, RPL13, YKT6, OIP5, USP7, PPP1R2, VMA22, SON, SACM1L, MRPL4, PHB1, CHCHD1, PET117, MRPL41, RPL38, RNMT, RPL17, NCAPD2, GAPDH, PRPF38B, KRI1, PSMB2, CFLAR,
SF3B1, CDAN1, EFTUD2, MRPS7, MRPS16, PFN1, SMG6, CCNH, WDR77, FMC1-LUC7L2, DOLK, MIPEP, NRBP1, MED26, RPN1, RPS3A, LSM6, POLR2F, BYSL, SRRM1, TOMM20, ZMAT5, ACTR1A, FASTKD5, NPAT,
CNIH4, INCENP, TTF2, SMC3, TBCA, SARS2, ANAPC15, ACTR6, POLR3F, TFAM, MRPL9, USPL1, GEMIN6, PSMD12, PPP2R3C, PSMD11, CPSF3, COQ4, PPAN, CLTC, PYROXD1, ALG1, RPS15, NRF1, UBE2M,
SLC7A6OS, GMPS, TLN1, MRPS22, ACTR8, TTI1, EWSR1, PTPMT1, RBM17, ILF3, RPP14, NDUFAF7, ITGAV, URI1, TAF5, SNRNP27, KTI12, PPA1, GNB1L, CCT5, UTP18, RPS18, SRFBP1, TBCC, ALG14,
TUBGCP3, UPF2, ABCE1, PAXBP1, MRPL14, ARFRP1, NCAPH2, FEN1, MRPL43, GRB2, HNRNPC, SEPHS2, PSMC6, BCS1L, SHQ1, PSMG3, UPF1, SRP72, VPS13D, TOMM40, PPP1R15B, CHORDC1, DCTN2, VMP1, IPO11,
MOCS3, AHCTF1, MAT2A, BANF1, C19orf53, ATP6V1E1, MRPL13, PPARGC1B, SYF2, TTC1, EIF3F, LARS2, BOP1, UFM1, RPL34, MRPS14, RPL6, PRPF4, NOL6, SMG5, SART1, COPE, FBXO5, DDX11, MRPL36,
MDH2, NAA25, DARS1, QRSL1, NDOR1, SEH1L, RBBP8, PABPN1, HSPD1, TNPO3, TARDBP, MFAP1, ATRIP, PRPF40A, RGPD6, PPIL4, AAMP, AQR, CTNNBL1, MED17, NDUFA2, SDHC, RPE, KAT8, SPDL1,
POLR2G, CTDP1, REXO2, WDR7, MCM3, CSTF3, TBL3, UBE2I, DIS3, RPS5, YPEL5, AQP7, GTF2H1, PKM, PWP1, NUP155, RPP30, PES1, CARS2, TERF1, SNF8, INTS4, MSTO1, SETD1A, COPS3,
RBM28, BRD4, TERF2, DDX24, PDE12, VMA12, TRAPPC8, U2SURP, TBCD, NDUFS1, RAC1, NFYC, ZNF492, RCC1L, ATP5F1E, LSM3, RMI1, MRPL28, EXOSC7, COXFA4, MRPL34, KCMF1, DDX23, NSMCE1, COA6,
POLR3C, GTF3C5, NXF1, TSEN2, CENPH, NDUFC2, TTC4, NUP88, MCM3AP, PRELID3B, BRF1, ATR, TEDC1, MRPL27, NAPA, THOC3, EXOSC3, CCDC86, LIAS, ELAC2, MEPCE, RRP1, NDUFA10, NUTF2, NSMCE3,
ACTR10, HAUS4, PAF1, MVD, ANAPC1, VPS28, ANAPC5, SNIP1, RPSA, MCM6, MRPL23, TMA16, NHLRC2, BANP, ISCA2, UBA3, TFB2M, SINHCAF, EXOSC5, POLR2H, NCAPH, SLC35B1, EIF2B4, KIN, TIMMDC1,
XRCC5, MPHOSPH10, TIMCC, MED1, ERCC2, HSD17B12, MRPL17, POLG, DMAP1, GTF2H4, PGS1, SRF, XRCC3, NELFA, DDOST, POTEG, RBBP4, NDUFS2, TSEN54, GTPBP4, CDC73, PPIL2, TPR, SGO1, CAPZB,
ADSL, PABPC1, EEF1B2, TTI2, BARD1, TPT1, TIMM22, GBF1, GOLGA8K, TAF10, MRPL35, OSTC, MAD2L1, MRPS26, GPS1, RIOK2, DSN1, RPS2, PSMD2, COPS8, NHP2, ZC3H8, NOL7, BRD2, MRPL32,
KDM2A, PMM2, ELP2, RPF2, PI4KA, OTOP1, NUDT4, MRPS35, EMC3, MED4, CDCA5, RPL36AL, NDUFAF8, INS, VARS2, TPI1, LAMTOR2, GRSF1, TELO2, PTCD1, RAD51D, ELMO2, NCKAP1, MRPL53, RUMY2,
ABCF1, DPM2, NAE1, ZNG1B, NDUFAF1, SRP68, RAD17, CHD4, METTL17, ILK, GTF3C4, CEP131, LARS1, MRPS25, FARSA, TIMM13, MRPS10, CUL2, GINS4, KANSL2, USP17L5, EXOSC1, PNKP, DDX18, SUGP1,
NOM1, RANGAP1, FXN, CDK11A, AHCY, FAM86B1, GTF3C6, MCMBP, NPIPA1, EIF2B1, RPUSD3, SGF29, MED9, RRN3, COX5B, CCDC174, RPAP2, TIPIN, HSCB, ISG20L2, ARPC4, CRLS1, USP37, NUP107, DARS2,
ANKRD49, ADAT2, EIF4G2, TSPYL5, TIMM9, H2BC13, MRPS31, PSMC4, KRAS, NUP214, RAD51, INTS8, GTF2F2, FIP1L1, NUP98, PFDN6, MRPL40, TUBE1, NAA15, EEF1G, VIRMA, PSMC1, ATF4, NUP160, WDR25,
POP1, WDR24, RPS7, ZNF676, MRM3, METTL14, ARHGEF7, GTF3C2, PDAP1, DAP3, NDUFAB1, USP8, SPCS3, MRPL19, SMN2, THG1L, NDUFB2, GTPBP10, DNAJA3, HMGCR, ATP5F1C, MRPS27, OXSM, ERAL1, MRPL20,
PPP1R11, EIF2S2, UQCRQ, TEN1, ESS2, NUBP1, TICAM2, ORC1, UNC45A, SNRNP40, DNM1L, ATP6V1C1, MED21, HNRNPM, ANAPC13, DLG5, NSA2, NOL8, SSBP1, SEPSECS, GTF2E2, ICE1, POT1, LSM4, POP7,
GEMIN4, UQCRB, GOSR2, CENPT, STIL, C1QBP, MRPS5, YBX1, MYH10, LTV1, GTF2A1, BAP1, ELOA3BP, URB2, ACIN1, WDR1, CCNK, COG4, TRAPPC11, MRPS2, HECTD1, TAF2, GTF3C1, ZCRB1, WARS2,
SEM1, MED18, LCE1C, POLR3D, GATC, DNAJC8, HEMK2, DOHH, NR2C2AP, RPS27, CEP43, TMED2, HAMP, MRPS28, IBA57, MED7, RTF2, ARIH1, RNF31, MTRFR, VPS29, SKIC8, TRMT10C, RHOQ, TRUB2,
RPTOR, DR1, GET1, COQ2, RPLP1, ZNF559, RARS1, RBAK-RBAKDN, COX4I1, NDUFB5, BCAR1, ZCCHC9, METTL3, ACO2, STRAP, TNNT2, TMX2, ATP5PF, GGTLC2, RIC8A, WDR46, SIN3A, HMGN2, HAUS8, MRPL46,
DERL2, RICTOR, SRRM2, PREB, FAM25G, GCSH, C9orf78, MIS12, RPL15, OGDH, CHMP4B, CWF19L2, PPP1R7, ADRM1, SRCAP, PDCD6, DDX59, POP4, TRPM7, ZSCAN20, FDX1, CHMP3, FRG2, UQCR10, PFDN1,
REV3L, SLC25A1, TGS1, METAP2, GLE1, GMNN, COX6A1, PARS2, UTP11, SPATA31A6, MLST8, FDXR, POLG2, ATP5MF, RBMXL1, EIF4E, NDUFA5, SRRT, H2BC4, RNASEH2C, ZBTB35, KLC2, TNS3, DDX19A, PYURF,
VPS51, ALYREF, EGLN1, GFER, NUBP2, ORC5, EXOC4, NUMA1, HJURP, TRAPPC5, KNTC1, YEATS4, AATF, COX5A, EMC7, 729574, ATP5F1A, GALP, POLRMT, MICOS13, NOL12, UQCRC1, MRPL2, SURF6, MED22,
TUBA1C, ZW10, EIF2B5, BDP1, TEDC2, MED29, SPCS2, NDUFAF6, SMARCB1, MRTO4, TFRC, ATXN7L3, KRTAP5-7, COX15, MRPS9, TFIP11, CSNK1A1, COASY, LSM5, GPX4, ZBTB17, TSFM, ARMC7, CENPP, UBA5,
RNPS1, KRTAP4-2, COX11, KAT5, GEMIN7, DCTN3, MRPL1, GFM1, NOTCH2NLA, HAUS3, PLA2G10, BCLAF1, POU5F1B, RRP7A, STX5, NMT1, DHX9, THAP11, STX18, ATP5MG, RNF40, CCDC59, DNAJC11, EIF4B, PTPN23,
BUB1, GOLGA6A, SPDYE1, IMPDH2, UTP23, ZC3H18, PRDM10, RAB7A, TRAF2, MRPL47, OPA1, ATP5PB, DLD, WRN, COG2, EXOC3, CNN2, E2F6, ZNF253, ANLN, NME6, LAMTOR3, H2BC14, MAD2L1BP, SNUPN,
PSME1, PDSS2, SEC61B, CHMP5, RCL1, DDX20, SRP19, CCT8, MALSU1, MRPL48, VPS35, AKIRIN2, LRRC37A3, COX6B1, STARD7, MRPL44, PSMG2, CFDP1, PFDN5, TIMM44, DHX16, PPIL1, DDX39B, POLD2, ZNF816-ZNF321P,
KCTD10, FNTA, DNAAF10, PIGS, COA3, NDUFV2, MAGOH, PSMB7, ZNHIT3, RNF20, PCYT1A, PARVA, SDHAF2, AP2S1, PYM1, UGP2, PHAX, MFN2, COX18, SMNDC1, EFL1, TWNK, OR11H1, UBE2L3, PARD6B,
NUP62, PARD3, SNAPC4, FAM32A, CTR9, GET3, LIPT1, DIMT1, STRIP1, OR4N2, NBAS, DHODH, RPL7L1, ZMYND8, GATB, MRPL24, MED28, TAF1B, NAF1, EPN3, MST1, NSUN4, UQCC2, ALG8, MRPL51,
COA5, RPL22L1, NDUFAF4, BCL2L1, TUBB8, TIMM29, XPO5, CCT6A, NFYB, NDE1, TTK, NDUFAF5, MRPS18A, SEC63, MRPL58, SGPP1, ZNF574, FTSJ3, NUDCD3, XRCC2, PDCD5, TP53RK, RPS19BP1, SF3B6, KIF14,
LENG8, RTRAF, DHFR, SRSF10, RPL28, RPRD1B, RPL30, NOPCHAP1, PGM3, CCP110, UBC, NOL11, SPTLC1, ARPC3, ARGLU1, RAD1, PGD, PLRG1, RNASEH2A, ZFP69B, EIF5A, METAP1, ODR4, PARN, DDX1,
ZNF207, RSRC2, TUBGCP6, PIGH, THOC5, SFSWAP, ABHD11, SDHA, SRPRB, IFITM3, MGAT1, ELP4, METTL1, COX10, GFPT1, PPP4R2, MRPL54, RMND1, LAMTOR4, CENPA, NKAPD1, ALG1L1P, GSTT2B, MDM4, SMC5,
AGAP6, GTF2H2C, STAT5A, MRPS30, PC, PDCL, EMC1, NUCLEOLIN, MYO10, PDE4DIP, MRPL37, ACD, YEATS2, MRPS18C, BCAS2, PPAT, TSC22D2, EIF1, RBM48, NOP53, DPPA5, FPGS, ARF4, PPY, PIGO,
INTS14, ZNG1E, H2AC12, FDPS, DPM1, MTRNR2L8, RFC4, BRK1, ORC4, RNF8, TBC1D3B, H2AX, ZNG1C, CFAP20, CHTF8, GNL3, TMSB10, WWTR1, CYP2A13, BRCA2, TTF1, AASDHPPT, SEPHS1, CSDE1, ERCC3,
H3C13, RPS21, MRPL50, MIOS, PRPF39, DDX28, CLSPN, COX19, NUP153, TRMT5, SSB, GJA3, DCTN1, DDX21, ZNHIT6, MAP3K7, CDC40, STRN, STT3B, PSTK, TSEN34, NFRKB, SKP1, OR7D4, PTPA,
RPF1, SDAD1, H2AC4, RRAGC, TADA3, AGAP5, CEP152, PIK3R4, MBTD1, OR2T3, RPL17-C18orf32, CHMP1A, PIGB, ZFR, OST4, NOC2L, TCOF1, BUD13, PPTC7, LTB4R2, MYBBP1A, ORC3, PPM1D, PSD4, NBPF3,
HGS, ZNF335, TBP, RAC3, SPRTN, USP17L12, DPM3, UTP25, MTERF3, GOLGA6L1, TMED8, OR5K2, ATP6V1D, RRP15, RFFL, DOLPP1, CENPC, MTG1, CENPF, SKA1, PNN, MIMS1, YY1, MRPL3, NUCB1,
PSMB1, HNRNPL, MARK2, NFU1, EED, CCAR1, TSLIG3B, SCO2, RPAP3, GRAMD1A, TOE1, NOS1AP, RHOA, IDH1, RPUSD4, SLC25A19, CCNB1, RFC1, YJU2B, HMGA1, HNRNPR, RAD51C, OGFOD1, TFDP1, PCNT,
TBCE, GNPNAT1, LIMS1, CBX1, EP300, BTF3, STN1, CPNE7, ZBTB12, MPC2, NPEPPS, ZFP36L1, CRAMP1, RTF1, VPS72, AP2M1, BTF3L4, XRCC4, DDX6, FNBP4, SPDYE2, ANKRD36, LIN37, ZNF468, SLC9B1,
DHX30, NDUFA13, GOLGA6L10, TXNL4B, NDUFV1, ABT1, AURKAIP1, RBM42, TPP2, CRIPTO, STIMATE-MUSTN1, ERVW-1, DDX52, SUGT1, CFD, PTPN11, KMT2A, ZNF692, USP39, CENPE, LSM11, NOLC1, PTBP1, ZNF155, IFITM2,
HSPE1-MOB4, TMEM184A, THAP12, TRMT6, MANF, ATPAF2, COG8, SLC9D1, INTS10, NDUFA9, DPY19L2, RBM14, SLC7A5, CPSF6, LINC03124, MZT1, UPF3A, VPS39, WDR70, ESCO2, LPA, PRAMEF17, DLST, RPP38, TMEM242,
NELFE, TYMS, WDR33, BRCA1, TUBD1, PSMG1, PAICS, ZNF383, SCO1, HIGD2A, USE1, TPRKB, TOP1, NUBPL, GAR1, C1QTNF4, KRT10, DNLZ, SNRNP48, ALG9, HCRTR1, PALM2AKAP2, TSG101, PXN, SEC62,
TRNAU1AP, KNL1, ATP6V1H, CD2BP2, OR4F21, RPL41, RNF4, UBAP1, UFL1, H2BC3, SLC39A10, SMARCE1, H1-4, PIGV, ATIC, IPO5, EGLN2, PRRC2A, WDR26, TRA2B, MYO1H, FGF10, KRTAP9-2, C17orf58, TWF1,
RRP9, MED20, EEF2KMT, APC, NELFCD, TAF4, EIF3L, ZNF317, OR2T5, CADM4, RNF168, TRIM49C, XYLT2, ZNF442, COG1, OLFML3, TAF13, HLA-C, ZNF687, GABPB1, ZFP90, DLG1, SRP9, MED10, ATP5PO,
PRODH2, SPTSSA, KRTAP5-9, GSDMA, STXBP1, NARS2, SLBP, UBE2C, STON1-GTF2A1L, CIP2A, INTS12, SLC35G6, USF2, WDR48, PIGM, MCL1, OR1J1, H2AC8, ARGFX, MTRNR2L1, SAMM50, ACTR1B, MKRN1, HOXA13, PCM1,
THOC6, YTHDC1, UBA52, DICER1, SARNP, PPIE, C19orf25, TM2D2, GABPA, RELA, PKN2, PPRC1, UBXN4, PRAMEF6, ZNF254, H2AC20, NAA35, ZNF169, TIMM23, SUCLG1, OR1D2, VPS16, DHX36, SLC38A2, HOXA3,
TSC2, FABP5, MED27, OR1E2, DBF4, SMC6, ZNF236, TACC3, PGAM1, CLDND1, DNTTIP2, NDUFS3, CPOX, ERCC4, TADA2B, EXOC5, PISD, KLF7, MED19, LRRC37B, XRN1, RNF103, PPM1G, GFM2, MRPL30,
PSMD8, CWC27, CDC26, WDR59, EEF1E1, ALG5, ATL2, H3-3A, NDUFA3, KANSL1, GGT1, RPIA, MTERF4, BECN1, H2BC6, SERBP1, PIGL, DMAC1, RNF14, HS6ST1, ZNF33B, CCNL1, RBM33, FSAF1, ZFP1,
C16orf86, CYFIP1, SEC16A, UBR5, YBEY, CCDC106, DCTN4, UROD, FH, RREB1, MYADM, PPA2, PDHB, DRAP1, WBP1L, NPM1, MGA, LIG3, YPEL1, CEP295, VENTX, ACACA, BET1, DNMT1, SLC27A5,
TAF6L, COIL, NBEAL1, OSBP, EIF4G1, CTBP2, MTIF2, MZF1, SLC31A1, FOXRED1, EEFSEC, MTRF1L, CUL7, POLQ, EXOC7, CNOT1, VEZT, SLX9, ESRRA, JMJD6, GTF3C3, PLGLB2, FOSL2, ALG6, PIGW,
ECSIT, CUL3, SMAGP, MEN1, UBE2H, CCDC144A, TXNRD1, FAM133B, LAMTOR1, PFDN4, PPIA, MPDU1, TMEM69, DHFR2, ADNP, PGPEP1, COPS2, KIF2C, LRRC15, GON4L, PPIH, SOX9, PDK2, TPTE2, HAX1,
SDC1, OR8D1, SRPRA, SLC25A28, SIAH1, DNM2, PALB2, VAC14, RBFA, TCERG1, SET, HMGB1, PAK2, WDR89, LYRM7, ANKRD11, TGFB1I1, SCAP, COPS4, TM2D3, ZNF407, SLC1A5, LTBP3, TIPRL, MOGS,
NGRN, ANAPC10, ARID3A, ALG12, EDC4, ACAD9, CPT1B, MTO1, FAM219A, TADA2A, KRTAP9-4, SLC35B2, COG6, DYNLL1, NPIPB5, KMT5A, HSPA14, CCDC137, PHACTR4, OR7A17, OR1J4, CEP85, CASC3, ZNF284, TM7SF2,
NDUFS7, NPIPA5, DNAJA1, MRGBP, PMVK, TFB1M, UQCC1, PGCKA1, CHCHD3, WASHC5, PRAMEF5, NOA1, GOLGA8N, GPAA1, LMAN2, WASHC3, GNG13, IRX3, CACNB3, CTAGE9, LSP1, IGSF3, KRTAP10-9, BTBD3, FBLIM1,
MAPKAP1, OR2T29, ZNF763, GTF2I, WBP4, UBE2G2, UNC50, DHX38, IFNA13, PRODH, UXS1, RBM18, POGZ, ASF1B, EPOP, BPNT1, ME2, ZNF714, MRE11, CENPX, BNIP1, KCNC3, DCPS, PPP1CB, CPAMD8,
PPIAL4D, PRKAR1A, SAMD4B, ZNF638, YAE1, C1D, PGBD2, TOMM70, E4F1, OR51E1, NUP54, DROSHA

Screen: Cell-essential genes in TOV-21G
To identify gene hits at an FDR < 0.05, ORCS estimated FDRs for the CERES Avana dataset using customized gold-standard positive and negative sets of genes. The custom positive set included genes essential in at least 90% of cell lines in both the CERES Avana dataset (PMID:29083409) and the 10 lines included in Bertomeu et al. (PMID:29038160). The custom negative set included genes essential in zero cell lines from one of the two datasets and in <=10% of the other dataset.
Cells: TOV-21G (Ovarian Cancer Cell Line)
Setup: Timecourse, 21 Days
Phenotype: cell proliferation
